Organism: Homo sapiens
Source: Harmonizome dataset CM4AI KOLF21J CRISPRi Gene Perturbation Atlas
Set type: gene perturbation
Association: gene-gene perturbation associations by differential expression of gene A following perturbation of gene B
Measurement: gene expression by RNA-seq

Increased expression (219):
CD274, C8orf48, SH2D7, SKOR2, CCL5, LRRC56, MTTP, ARHGAP36, OLIG3, MUSK, DDN, PRODH2, IL11RA, NYAP2, MAP3K7CL, FAM180A, ALOX15, TNFRSF6B, PGAM4, TSGA13, PCDHB7, GABRA6, ADAD2, BMP3, MYO1A,
ITIH1, HES2, NWD1, OR6J1, CAMK1G, FGF7, CCDC83, ACOT12, TAS2R10, TAL2, GIMAP4, TCAF2, BRINP3, ADAMTSL5, TMEM217, GLRA3, PSCA, CD68, RNASE2, LOC107986837, SMIM38, MISP3, GBP6, C3AR1, OTOR,
PDC, PLCZ1, ABCC12, IFIT1B, GUCY1A1, KASH5, ACKR5, DRC5, SPATA31F1, OOSP4B, ZNF593OS, PEAK3, ACP4, MEIOSIN, CFAP206, PAPOLB, ASB9, TMEM236, FAM78A, VSX2, CLDN9, PCDHB13, IL12RB1, GRXCR1, FPR1,
KLHL34, NHLRC1, APOBEC4, CYP4F8, C10orf53, KHDC1L, LGSN, ZAR1L, VCX3A, NR0B1, NPFF, C6orf118, CFHR4, PCDHGA11, DRD2, EBF3, PCDHGB5, ZNF366, TEKT2, CTXN2, FGR, ITGB3, SLC17A8, HS3ST6, PAG1,
TG, ANKRD55, G0S2, SPATA32, PRND, CHST5, FNDC9, GNA15, PCDHGA2, URAD, NPHS2, ADAM7, WFDC6, HCLS1, SLC32A1, MAP3K19, GRIN1, FOXE3, SHOX2, AGXT2, COX7B2, ZSCAN4, MUC17, DLX2, EBI3,
C4BPA, CYP3A43, RAB6C, PLA2G5, SLX1A, SDSL, STRC, PF4V1, KCTD4, GOLGA8O, OXER1, KIF12, ART1, BTBD16, NFE2, VMO1, TMPPE, AMER3, DLX6, OR14J1, MAPK11, ECM1, ZNF534, NCR3, PRAP1,
APOL1, GCM1, MTCH1, NCF2, KCNC3, KLHL22, AGFG2, JMJD6, ACP6, HS6ST1, NAB2, RAB11FIP5, LHFPL6, PPP4R4, GNAI2, ZNF408, NDUFA8, ZFP62, MTCL3, DENND4A, HPF1, RANBP3, SHISAL1, TBL1XR1, FBXO36,
MESP2, DSP, LATS2, GNL1, MAP4K3, RPS29, H2BC14, TMEM61, DCAF4L1, LZTS3, DNM1, PPFIBP1, MMP11, GFRA3, SEC23IP, ARHGEF40, KRTCAP2, COL11A2, TMEM196, INPP4A, ADIRF, CNTNAP4, S100A4, ABCC2, PRSS50,
SPECC1L, REXO5, VPS26A, ANO7, PRPF38B, MCMDC2, TGM2, CGN, SYNPO2L, SMC6, SNAPC3, SOHLH2, TATDN2, JAZF1, SELENOO, RPS6KC1, GAK, RFTN2, MFAP2

Decreased expression (100):
- TRMT9B (tRNA methyltransferase 9B (putative))
- LRRC61 (leucine rich repeat containing 61)
- ANKRD61 (ankyrin repeat domain 61)
- TMIE (transmembrane inner ear)
- ATP13A4 (ATPase 13A4)
- FPR3 (formyl peptide receptor 3)
- IER5L (immediate early response 5 like)
- CD8B (CD8 subunit beta)
- SGPP2 (sphingosine-1-phosphate phosphatase 2)
- LAG3 (lymphocyte activating 3)
- HMMR (hyaluronan mediated motility receptor)
- SULT1A2 (sulfotransferase family 1A member 2)
- SSTR5 (somatostatin receptor 5)
- PRG2 (proteoglycan 2, pro eosinophil major basic protein)
- ADAMTS13 (ADAM metallopeptidase with thrombospondin type 1 motif 13)
- CCR10 (C-C motif chemokine receptor 10)
- RAC2 (Rac family small GTPase 2)
- C1orf167 (chromosome 1 open reading frame 167)
- SPMIP10 (sperm microtubule inner protein 10)
- IDI2 (isopentenyl-diphosphate delta isomerase 2)
- RIBC1 (RIB43A domain with coiled-coils 1)
- VENTX (VENT homeobox)
- GOLGA8H (golgin A8 family member H)
- CFAP61 (cilia and flagella associated protein 61)
- FAM186A (family with sequence similarity 186 member A)
- GABRR2 (gamma-aminobutyric acid type A receptor subunit rho2)
- UPK2 (uroplakin 2)
- TSNAXIP1 (translin associated factor X interacting protein 1)
- CDC42BPA (CDC42 binding protein kinase alpha)
- PPIL4 (peptidylprolyl isomerase like 4)
- CCDC88A (coiled-coil and HOOK domain protein 88A)
- HEXD (hexosaminidase D)
- DDX52 (DExD-box helicase 52)
- PGM5 (phosphoglucomutase 5)
- AKAP6 (A-kinase anchoring protein 6)
- GABBR1 (gamma-aminobutyric acid type B receptor subunit 1)
- CPSF4 (cleavage and polyadenylation specific factor 4)
- TUBGCP5 (tubulin gamma complex component 5)
- NCAPD3 (non-SMC condensin II complex subunit D3)
- EVC2 (EvC ciliary complex subunit 2)
- PSEN2 (presenilin 2)
- RUMY2 (RUMY family member 2)
- ELMOD2 (ELMO domain containing 2)
- ECE1 (endothelin converting enzyme 1)
- ZNF100 (zinc finger protein 100)
- FGD3 (FYVE, RhoGEF and PH domain containing 3)
- MRC2 (mannose receptor C-type 2)
- SLC2A13 (solute carrier family 2 member 13)
- CYYR1 (cysteine and tyrosine rich 1)
- FZD9 (frizzled class receptor 9)
- MCOLN3 (mucolipin TRP cation channel 3)
- KIF23 (kinesin family member 23)
- CAMTA1 (calmodulin binding transcription activator 1)
- RBM26 (RNA binding motif protein 26)
- GTPBP10 (GTP binding protein 10)
- TEC (tec protein tyrosine kinase)
- MMP28 (matrix metallopeptidase 28)
- NBPF14 (NBPF member 14)
- KIRREL2 (kirre like nephrin family adhesion molecule 2)
- PRTFDC1 (phosphoribosyl transferase domain containing 1)
- GJA4 (gap junction protein alpha 4)
- TAGLN (transgelin)
- STAC2 (SH3 and cysteine rich domain 2)
- PRSS12 (serine protease 12)
- CTSO (cathepsin O)
- USP19 (ubiquitin specific peptidase 19)
- TICAM2 (TIR domain containing adaptor molecule 2)
- H2BC13 (H2B clustered histone 13)
- PSMB2 (proteasome 20S subunit beta 2)
- MRPL27 (mitochondrial ribosomal protein L27)
- BRAT1 (BRCA1 associated ATM activator 1)
- LONP1 (lon peptidase 1, mitochondrial)
- NMRAL1 (NmrA like redox sensor 1)
- NRG1 (neuregulin 1)
- PEX11A (peroxisomal biogenesis factor 11 alpha)
- PPP1R17 (protein phosphatase 1 regulatory subunit 17)
- ST7 (suppression of tumorigenicity 7)
- CEND1 (cell cycle exit and neuronal differentiation 1)
- FNBP1L (formin binding protein 1 like)
- TRIP10 (thyroid hormone receptor interactor 10)
- DNASE1 (deoxyribonuclease 1)
- NOSTRIN (nitric oxide synthase trafficking)
- PTGES3L (prostaglandin E synthase 3 like)
- HID1 (HID1 domain containing)
- CALR (calreticulin)
- SEMA5B (semaphorin 5B)
- CAP1 (cyclase associated actin cytoskeleton regulatory protein 1)
- GNG12 (G protein subunit gamma 12)
- NBPF3 (NBPF member 3)
- ARL8A (ARF like GTPase 8A)
- TKFC (triokinase and FMN cyclase)
- NBR1 (NBR1 autophagy cargo receptor)
- CDK10 (cyclin dependent kinase 10)
- TRMU (tRNA mitochondrial 2-thiouridylase)
- AP4M1 (adaptor related protein complex 4 subunit mu 1)
- XRN2 (5'-3' exoribonuclease 2)
- P4HA1 (prolyl 4-hydroxylase subunit alpha 1)
- TARS2 (threonyl-tRNA synthetase 2, mitochondrial)
- TAF2 (TATA-box binding protein associated factor 2)
- SERINC3 (serine incorporator 3)

Set: NEUROD2
neuronal differentiation 2. This gene encodes a member of the neuroD family of neurogenic basic helix-loop-helix (bHLH) proteins. Expression of this gene can induce transcription from neuron-specific promoters, such as the GAP-43 promoter, which contain a specific DNA sequence known as an E-box. The product of the human gene can induce neurogenic differentiation in non-neuronal cells in Xenopus embryos, and is thought to play a role in the determination and maintenance of neuronal cell fates. [provided by RefSeq, Jul 2008] (NCBI Entrez Gene Database, 4761)
